# MGS671 Human vast lat inclusion body myopathy with Paget disease bone and frontotemporal dementia IBMPFD affected v unaffected GSE30806

Organism: Homo sapiens
Source: Enrichr library SysMyo Muscle Gene Sets
Set type: genes differentially expressed in disease samples or models against controls
Resource: http://sys-myo.rhcloud.com/

Up-regulated or higher (18):
AGT, EDN3, GLRX2, GRB2, ITIH4, IVD, LSR, MED11, METTL1, OBSCN, OLIG1, PLEKHH1, PPFIA4, PRRT3-AS1, RPS6KL1, SMTN, ZCCHC9, ZNF415

Study: GSE30806
